Organism: Homo sapiens
Source: CM4AI KOLF21J CRISPRi Gene Perturbation Atlas, Harmonizome

Up-regulated genes (205):
VCX3B, C3orf22, NOBOX, ASS1, HMGCS2, ATXN1, GRXCR2, ZIC4, PF4V1, UBASH3B, ABCG4, TCN1, KLHL31, POLG, RASSF10, ELF4, SPDEF, OR8A1, TWSG1, REM1, MMP9, TMPRSS3, KCNRG, NDUFA2, PIRT,
C9orf152, FBXO40, CYP27C1, OPRL1, VTCN1, S100B, TEX26, SLC22A8, DMBT1, REG1A, GJA9, TPTE2, MYD88, NOG, NKX3-1, DNAH2, NDST4, LY96, ATOH1, CLDN10, GYS2, SLC30A9, TARBP1, AMER2, CALHM3,
GLMN, HCRT, LDLRAD1, BAG1, MRPL45, EZHIP, SLC2A2, PPP1R27, FOXD1, AADACL3, PRG4, RSAD2, CKM, FFAR4, SLC10A4, ELL, SCN2B, SMPD3, CBX8, DYDC1, TBXT, FAM117B, ABCD2, ACP4, ARPP19,
SPEGNB, PTH1R, KL, LZTFL1, TOMM5, MOV10L1, PTGS2, SYT15B, HTR1B, CKB, PGC, CKMT2, MAEL, POU3F3, CA6, POLE, SHE, ABCB8, NYAP2, SPMIP1, IGFL3, CATSPER1, LIPC, TMEM212, PENK,
SMIM5, CAMK2A, SIGLECL1, C2CD3, NDRG1, LCN15, VSX1, EPHB4, NT5E, GPR37L1, ALLC, ARMH2, HSD3B2, LCN12, DEPP1, GPATCH4, TDRD6, OR2D3, FETUB, NLRP2B, TPSD1, DCST1, SOBP, SCML4, GOLGA8N,
ZNF552, NAT2, NXPH4, DAO, DGKA, SLC38A3, PTGER1, GJC2, RRH, BLZF1, AKR1B15, NLRP6, NGEF, KLK7, KDM5C, EID2B, CIST1, SPACA5, AANAT, PSG9, TBC1D28, TMPRSS11A, ZCCHC13, TMIGD1, SVOP,
TEX36, TMBIM1, SLITRK6, MACROH2A2, PKD1L1, CASS4, RNASEH2A, CRYGA, KCNH3, MYO1A, HIPK4, EEF2, GNG8, OLFML3, TULP2, IL17B, VWA7, CD6, LRRFIP1, COPZ2, TRIM36, TRRAP, ITIH1, SMIM32, NOD2,
HSD17B3, UTS2B, TRPM8, LYPD5, LRRIQ3, TINAG, RNF112, ASCL3, BMP3, FAM177B, MAP3K7, IDI2, CIMIP2B, BHLHA9, GOLGA6B, STX12, VAX2, LRIT3, PTH, AOC1, SPINK9, TBX15, RBP7, SFRP1, CDK5R2,
GLUL, ARFIP2, DEFB134, TAS2R13, CACNG1

Silenced gene: CBX7
